Organism: Homo sapiens
Source: Harmonizome dataset Carcinogenome Chemical Perturbation Carcinogenicity Signatures
Set type: small molecule perturbation
Association: gene-small molecule perturbation associations by differential expression of gene following small molecule perturbation
Measurement: gene expression by L1000 assay

Increased expression (32):
ZNF589, H2BC12, BPHL, CXCL2, BIRC2, EPHB2, TMEM50A, P4HTM, NMU, CHN1, INPP4B, STK10, PPARG, HERC6, CHMP6, VGLL4, ECD, CCDC92, MNAT1, ABHD6, DSG2, PCSK7, MLLT11, EMC3, ASCC3,
DEAF1, SIRT3, ZDHHC6, MBIP, TESK1, EDEM1, H2BC21

Decreased expression (34):
- LDHD (lactate dehydrogenase D)
- FGFR4 (fibroblast growth factor receptor 4)
- PCNA (proliferating cell nuclear antigen)
- FBXL12 (F-box and leucine rich repeat protein 12)
- STUB1 (STIP1 homology and U-box containing protein 1)
- PLK1 (polo like kinase 1)
- RPS4Y1 (ribosomal protein S4 Y-linked 1)
- CNDP2 (carnosine dipeptidase 2)
- ITGB1BP1 (integrin subunit beta 1 binding protein 1)
- KDM3A (lysine demethylase 3A)
- GOLT1B (golgi transport 1B)
- SLC7A5 (solute carrier family 7 member 5)
- SYNGAP1 (synaptic Ras GTPase activating protein 1)
- TCFL5 (transcription factor like 5)
- MRPS2 (mitochondrial ribosomal protein S2)
- CHIC2 (cysteine rich hydrophobic domain 2)
- IARS2 (isoleucyl-tRNA synthetase 2, mitochondrial)
- DNM1L (dynamin 1L)
- ZNF586 (zinc finger protein 586)
- PKIG (cAMP-dependent protein kinase inhibitor gamma)
- TLR4 (toll like receptor 4)
- HERPUD1 (homocysteine inducible ER protein with ubiquitin like domain 1)
- PCCB (propionyl-CoA carboxylase subunit beta)
- WASHC4 (WASH complex subunit 4)
- SPAG7 (sperm associated antigen 7)
- RPS5 (ribosomal protein S5)
- EGF (epidermal growth factor)
- HMG20B (high mobility group 20B)
- UNG (uracil DNA glycosylase)
- CCNB2 (cyclin B2)
- NBPF19 (NBPF member 19)
- TARBP1 (tRNA guanosine 2 -O-methyltransferase TARBP1)
- NGRN (neugrin, neurite outgrowth associated)
- FUT5 (fucosyltransferase 5)

Gene set: CRCGN014_HEPG2_24H:F20
spironolactone 20.64 um perturbation at 24 h in HEPG2 (Carcinogenome)
